# lorglumide-3079

Organism: Homo sapiens
Source: Enrichr library Old CMAP
Set type: genes differentially expressed after treatment with a drug or compound
Resource: http://www.broadinstitute.org/cmap/

Up-regulated or higher (100):
- SEPTIN10
- ABCG1 (ATP binding cassette subfamily G member 1)
- ACKR5 (atypical chemokine receptor 5)
- ACSM5 (acyl-CoA synthetase medium chain family member 5)
- ADAM20 (ADAM metallopeptidase domain 20)
- ADAMDEC1 (ADAM like decysin 1)
- ALDOB (aldolase, fructose-bisphosphate B)
- AMH (anti-Mullerian hormone)
- ARAP1 (ArfGAP with RhoGAP domain, ankyrin repeat and PH domain 1)
- ARSD (arylsulfatase D)
- ASCL3 (achaete-scute family bHLH transcription factor 3)
- BARX1 (BARX homeobox 1)
- CAMSAP1 (calmodulin regulated spectrin associated protein 1)
- CBLIF (cobalamin binding intrinsic factor)
- CD22 (CD22 molecule)
- CDC42BPA (CDC42 binding protein kinase alpha)
- CEBPD (CCAAT enhancer binding protein delta)
- CELSR2 (cadherin EGF LAG seven-pass G-type receptor 2)
- CEP41 (centrosomal protein 41)
- CIZ1 (CDKN1A interacting zinc finger protein 1)
- CLCN7 (Cl-/H+ antiporter 7)
- CLTA (clathrin light chain A)
- CNGB3 (cyclic nucleotide gated channel subunit beta 3)
- COBLL1 (cordon-bleu WH2 repeat protein like 1)
- COL1A2 (collagen type I alpha 2 chain)
- COPE (coat protein complex I subunit epsilon)
- CTTN (cortactin)
- CUEDC1 (CUE domain containing 1)
- CXXC4 (CXXC finger protein 4)
- CYFIP2 (cytoplasmic FMR1 interacting protein 2)
- DMP1 (dentin matrix acidic phosphoprotein 1)
- DNASE1L3 (deoxyribonuclease 1L3)
- DRC4 (dynein regulatory complex subunit 4)
- ELAVL3 (ELAV like RNA binding protein 3)
- EPM2A (EPM2A glucan phosphatase, laforin)
- FAAH (fatty acid amide hydrolase)
- FEZ2 (fasciculation and elongation protein zeta 2)
- FXYD3 (FXYD domain containing ion transport regulator 3)
- GABBR2 (gamma-aminobutyric acid type B receptor subunit 2)
- GAP43 (growth associated protein 43)
- GATA6 (GATA binding protein 6)
- GGA1 (golgi associated, gamma adaptin ear containing, ARF binding protein 1)
- GRM7 (glutamate metabotropic receptor 7)
- HDAC11 (histone deacetylase 11)
- HHLA2 (HHLA2 member of B7 family)
- HNMT (histamine N-methyltransferase)
- IL33R (interleukin 33 receptor)
- KCNMB4 (potassium calcium-activated channel subfamily M regulatory beta subunit 4)
- LMNA (lamin A/C)
- LOC100288178
- MAP4 (microtubule associated protein 4)
- MAST2 (microtubule associated serine/threonine kinase 2)
- MC2R (melanocortin 2 receptor)
- MEG3 (maternally expressed 3)
- MMP13 (matrix metallopeptidase 13)
- MMP24 (matrix metallopeptidase 24)
- MOBP (myelin associated oligodendrocyte basic protein)
- MRPL20 (mitochondrial ribosomal protein L20)
- MRPS18C (mitochondrial ribosomal protein S18C)
- MSL3 (MSL complex subunit 3)
- MTHFR (methylenetetrahydrofolate reductase)
- MUC3A (mucin 3A, cell surface associated)
- MYLK (myosin light chain kinase)
- NKAIN1 (sodium/potassium transporting ATPase interacting 1)
- NR2C1 (nuclear receptor subfamily 2 group C member 1)
- NXPE3 (neurexophilin and PC-esterase domain family member 3)
- PARVB (parvin beta)
- PGAP3 (post-GPI attachment to proteins phospholipase 3)
- PLCE1 (phospholipase C epsilon 1)
- PNPLA4 (patatin like domain 4, phospholipase and triacylglycerol lipase)
- POMZP3 (POM121 and ZP3 fusion)
- PPP2R3B (protein phosphatase 2 regulatory subunit B''beta)
- PRB3 (proline rich protein BstNI subfamily 3)
- PRDM14 (PR/SET domain 14)
- PROC (protein C, inactivator of coagulation factors Va and VIIIa)
- PTGES (prostaglandin E synthase)
- RASGRP3 (RAS guanyl releasing protein 3)
- REPS2 (RALBP1 associated Eps domain containing 2)
- RTEL1 (regulator of telomere elongation helicase 1)
- SBNO2 (strawberry notch homolog 2)
- SIGLEC8 (sialic acid binding Ig like lectin 8)
- SIT1 (signaling threshold regulating transmembrane adaptor 1)
- SLC16A3 (solute carrier family 16 member 3)
- SLC19A3 (solute carrier family 19 member 3)
- SLC1A3 (solute carrier family 1 member 3)
- SMTN (smoothelin)
- SMURF1 (SMAD specific E3 ubiquitin protein ligase 1)
- SPATA20 (spermatogenesis associated 20)
- ST3GAL2 (ST3 beta-galactoside alpha-2,3-sialyltransferase 2)
- STX2 (syntaxin 2)
- TBXA2R (thromboxane A2 receptor)
- TRBC1 (T cell receptor beta constant 1)
- TRIM29 (tripartite motif containing 29)
- TRIM3 (tripartite motif containing 3)
- TTC38 (tetratricopeptide repeat domain 38)
- UCP1 (uncoupling protein 1)
- VASH1 (vasohibin 1)
- ZNF219 (zinc finger protein 219)
- ZNF362 (zinc finger protein 362)
- ZNF365 (zinc finger protein 365)

Down-regulated or lower (100):
- MAGEH1 (MAGE family member H1)
- OGDH (oxoglutarate dehydrogenase)
- EMSY (EMSY transcriptional repressor, BRCA2 interacting)
- MANEA (mannosidase endo-alpha)
- FICD (FIC domain protein adenylyltransferase)
- C14orf93 (chromosome 14 open reading frame 93)
- BCORL1 (BCL6 corepressor like 1)
- H3C2 (H3 clustered histone 2)
- ZDHHC24 (zDHHC palmitoyltransferase 24)
- TDRD3 (tudor domain containing 3)
- ZNF428 (zinc finger protein 428)
- QTRT1 (queuine tRNA-ribosyltransferase catalytic subunit 1)
- NOD2 (nucleotide binding oligomerization domain containing 2)
- CIAO3 (cytosolic iron-sulfur assembly component 3)
- SLC20A2 (solute carrier family 20 member 2)
- OSGEPL1 (O-sialoglycoprotein endopeptidase like 1)
- PMFBP1 (polyamine modulated factor 1 binding protein 1)
- RFXAP (regulatory factor X associated protein)
- MYO1E (myosin IE)
- FAM114A1 (family with sequence similarity 114 member A1)
- SYNC (syncoilin, intermediate filament protein)
- MED15 (mediator complex subunit 15)
- ZNF701 (zinc finger protein 701)
- PERP (p53 apoptosis effector related to PMP22)
- DEPDC5 (DEP domain containing 5, GATOR1 subcomplex subunit)
- TMEM254 (transmembrane protein 254)
- EOGT (EGF domain specific O-linked N-acetylglucosamine transferase)
- NDE1 (nudE neurodevelopment protein 1)
- KCNS1 (potassium voltage-gated channel modifier subfamily S member 1)
- MTCP1 (mature T cell proliferation 1)
- BICRA (BRD4 interacting chromatin remodeling complex associated protein)
- STX11 (syntaxin 11)
- PTDSS2 (phosphatidylserine synthase 2)
- DRC9 (dynein regulatory complex subunit 9)
- RIN1 (Ras and Rab interactor 1)
- METTL16 (methyltransferase 16, RNA N6-adenosine)
- GNA13 (G protein subunit alpha 13)
- LMBR1L (limb development membrane protein 1 like)
- SLC7A2 (solute carrier family 7 member 2)
- PRKAA1 (protein kinase AMP-activated catalytic subunit alpha 1)
- LRRK1 (leucine rich repeat kinase 1)
- STK3 (serine/threonine kinase 3)
- NMB (neuromedin B)
- PAFAH1B2 (platelet activating factor acetylhydrolase 1b catalytic subunit 2)
- CCS (copper chaperone for superoxide dismutase)
- ITPRID2 (ITPR interacting domain containing 2)
- SLC8B1 (solute carrier family 8 member B1)
- LILRA6 (leukocyte immunoglobulin like receptor A6)
- GPATCH2L (G-patch domain containing 2 like)
- SCGB2A2 (secretoglobin family 2A member 2)
- RPAP2 (RNA polymerase II associated protein 2)
- LRP3 (LDL receptor related protein 3)
- SGPP1 (sphingosine-1-phosphate phosphatase 1)
- PIPOX (pipecolic acid and sarcosine oxidase)
- ZKSCAN8 (zinc finger with KRAB and SCAN domains 8)
- PITX2 (paired like homeodomain 2)
- NLK (nemo like kinase)
- SLC3A1 (solute carrier family 3 member 1)
- ASPSCR1 (ASPSCR1 tether for SLC2A4, UBX domain containing)
- DYNC2H1 (dynein cytoplasmic 2 heavy chain 1)
- ZNF862 (zinc finger protein 862)
- DNM3 (dynamin 3)
- C5 (complement C5)
- TMEM242 (transmembrane protein 242)
- ZNF197 (zinc finger protein 197)
- TGFBR1 (transforming growth factor beta receptor 1)
- CHML (CHM like Rab escort protein)
- GABPA (GA binding protein transcription factor subunit alpha)
- NACA2 (nascent polypeptide associated complex subunit alpha 2)
- PEX26 (peroxisomal biogenesis factor 26)
- VN1R1 (vomeronasal 1 receptor 1)
- SEC31B (SEC31 homolog B, COPII component)
- NIPAL2 (NIPA like domain containing 2)
- PRKAB2 (protein kinase AMP-activated non-catalytic subunit beta 2)
- PIP5K1A (phosphatidylinositol-4-phosphate 5-kinase type 1 alpha)
- TNFRSF10D (TNF receptor superfamily member 10d)
- EXOSC1 (exosome component 1)
- GMPPB (GDP-mannose pyrophosphorylase B)
- SLC67A1-AS (SLC67A1 antisense RNA)
- HIRA (histone cell cycle regulator)
- IRF7 (interferon regulatory factor 7)
- SKI (SKI proto-oncogene)
- FBXO3 (F-box protein 3)
- BIK (BCL2 interacting killer)
- PRAF2 (PRA1 domain family member 2)
- NSD1 (nuclear receptor binding SET domain protein 1)
- FGL1 (fibrinogen like 1)
- FOXN2 (forkhead box N2)
- BLVRB (biliverdin reductase B)
- SHPK (sedoheptulokinase)
- KPNA5 (karyopherin subunit alpha 5)
- ZNF280B (zinc finger protein 280B)
- BRIP1 (BRCA1 interacting DNA helicase 1)
- ZC4H2 (zinc finger C4H2-type containing)
- S1PR4 (sphingosine-1-phosphate receptor 4)
- DNAJC28 (DnaJ heat shock protein family (Hsp40) member C28)
- ZNF155 (zinc finger protein 155)
- GTF2I (general transcription factor IIi)
- FOXO4 (forkhead box O4)
- SLC10A3 (solute carrier family 10 member 3)
